Organism: Homo sapiens
Source: Harmonizome dataset Tahoe Therapeutics Tahoe 100M Perturbation Atlas
Set type: drug perturbation
Association: gene-drug perturbation associations by differential expression of gene following drug perturbation
Measurement: gene expression by RNA-seq

Increased expression (100):
NDRG1 ERRFI1 ELL2 KRT17 GAPDH HSP90AB1 HSP90B1 FAM13A MAP3K2 OGA BRD2 RB1CC1 ANXA1 TSC22D2 P4HA1 RAB7A GBE1 ANLN KMT2E SETD5 JMJD1C ANKRD11 FTH1 CSNK1A1 ITGB1
RPS6 HSPA5 GRB10 RUNX1 HOOK2 SMAD3 IFRD1 KDM3A FXR1 ADAM17 SEPTIN2 NAV2 PABPC1 TOP1 ERC2 SPTBN1 ATP2C2 FLNB KTN1 ZFAND3 BAIAP2L1 USP3 BNIP3L FTL UACA
RABGEF1 INHBA PDIA3 OXR1 RAP1B PTPN12 NGLY1 HMGA2 AP3B1 SBF2 TFG HNRNPA2B1 PPP1CB KMT2A RELCH TRA2A PMEPA1 ESYT2 HELZ HNRNPC PTGES2 FNBP1L TP53BP2 ZNF292 DTNA
NFAT5 CCNY CANX GOLGA4 PDIA6 PTPN14 PDLIM5 NAP1L1 NCOR1 SEPTIN7 FMNL2 P4HB RICTOR RPS12 RPL12 TNKS UPF2 PRPF40A DNAJB6 EPB41L2 PAN3 AKAP9 CDC73 MYCBP2 APLP2

Decreased expression (100):
- LMO7 (LIM domain 7)
- IFIH1 (interferon induced with helicase C domain 1)
- MYO1E (myosin IE)
- ITGA2 (integrin subunit alpha 2)
- CD55 (CD55 molecule (Cromer blood group))
- SEMA3C (semaphorin 3C)
- FNDC3A (fibronectin type III domain containing 3A)
- ACSL3 (acyl-CoA synthetase long chain family member 3)
- RSAD2 (radical S-adenosyl methionine domain containing 2)
- ZC3HAV1 (zinc finger CCCH-type containing, antiviral 1)
- RAD51B (RAD51 paralog B)
- XPR1 (xenotropic and polytropic retrovirus receptor 1)
- SOX4 (SRY-box transcription factor 4)
- SMYD3 (SET and MYND domain containing 3)
- FOXP1 (forkhead box P1)
- SPAG9 (sperm associated antigen 9)
- PHLDB2 (pleckstrin homology like domain family B member 2)
- MAST4 (microtubule associated serine/threonine kinase family member 4)
- ABHD17C (abhydrolase domain containing 17C, depalmitoylase)
- OASL (2'-5'-oligoadenylate synthetase like)
- WSB1 (WD repeat and SOCS box containing 1)
- NALF1 (NALCN channel auxiliary factor 1)
- PHLDA1 (pleckstrin homology like domain family A member 1)
- PTPRD (protein tyrosine phosphatase receptor type D)
- STK17A (serine/threonine kinase 17a)
- MAML3 (mastermind like transcriptional coactivator 3)
- SAMD4A (sterile alpha motif domain containing 4A)
- MRTFA (myocardin related transcription factor A)
- DIP2B (DIP2 acetate--CoA ligase B (putative))
- RIGI (RNA sensor RIG-I)
- LRRFIP1 (LRR binding FLII interacting protein 1)
- OSMR (oncostatin M receptor)
- FRMD5 (FERM domain containing 5)
- GNL2 (G protein nucleolar 2)
- LAMC2 (laminin subunit gamma 2)
- EFNA5 (ephrin A5)
- B4GALT5 (beta-1,4-galactosyltransferase 5)
- NR3C1 (nuclear receptor subfamily 3 group C member 1)
- ARHGAP5 (Rho GTPase activating protein 5)
- SLC2A13 (solute carrier family 2 member 13)
- PPP3CA (protein phosphatase 3 catalytic subunit alpha)
- IFIT1 (interferon induced protein with tetratricopeptide repeats 1)
- FAT1 (FAT atypical cadherin 1)
- ATOSA (atos homolog A)
- SYNE2 (spectrin repeat containing nuclear envelope protein 2)
- SLMAP (sarcolemma associated protein)
- HUWE1 (HECT, UBA and WWE domain containing E3 ubiquitin protein ligase 1)
- MED13 (mediator complex subunit 13)
- RNF213 (ring finger protein 213)
- TXNRD1 (thioredoxin reductase 1)
- RBM47 (RNA binding motif protein 47)
- KCNH8 (potassium voltage-gated channel subfamily H member 8)
- OXSR1 (oxidative stress responsive kinase 1)
- ZNFX1 (zinc finger NFX1-type containing 1)
- LIMCH1 (LIM and calponin homology domains 1)
- CEACAM6 (CEA cell adhesion molecule 6)
- BPTF (bromodomain PHD finger transcription factor)
- TANC1 (tetratricopeptide repeat, ankyrin repeat and coiled-coil containing 1)
- EGFR (epidermal growth factor receptor)
- SH3KBP1 (SH3 domain containing kinase binding protein 1)
- SLC38A1 (solute carrier family 38 member 1)
- MDM2 (MDM2 proto-oncogene)
- KATNBL1 (katanin regulatory subunit B1 like 1)
- ROCK2 (Rho associated coiled-coil containing protein kinase 2)
- FTO (FTO alpha-ketoglutarate dependent dioxygenase)
- RAB11FIP1 (RAB11 family interacting protein 1)
- CEMIP (cell migration inducing hyaluronidase 1)
- SVIL (supervillin)
- AKAP12 (A-kinase anchoring protein 12)
- SEC31A (SEC31 homolog A, COPII component)
- CUX1 (cut like homeobox 1)
- THSD4 (thrombospondin type 1 domain containing 4)
- PITPNC1 (phosphatidylinositol transfer protein cytoplasmic 1)
- PELI1 (pellino E3 ubiquitin protein ligase 1)
- CDK13 (cyclin dependent kinase 13)
- CEACAM5 (CEA cell adhesion molecule 5)
- POTEF (POTE ankyrin domain family member F)
- PAPOLA (poly(A) polymerase alpha)
- FCHSD2 (FCH and double SH3 domains 2)
- TMEM87A (transmembrane protein 87A)
- ELF3 (E74 like ETS transcription factor 3)
- SYT1 (synaptotagmin 1)
- VDAC1 (voltage dependent anion channel 1)
- LPP (LIM domain containing preferred translocation partner in lipoma)
- IMMP2L (inner mitochondrial membrane peptidase subunit 2)
- MORC3 (MORC family CW-type zinc finger 3)
- MEF2A (myocyte enhancer factor 2A)
- DOCK5 (dedicator of cytokinesis 5)
- SMCHD1 (structural maintenance of chromosomes flexible hinge domain containing 1)
- SGIP1 (SH3GL interacting endocytic adaptor 1)
- SMG7 (SMG7 nonsense mediated mRNA decay factor)
- PATJ (PATJ crumbs cell polarity complex component)
- PPFIBP1 (PPFIB scaffold protein 1)
- B2M (beta-2-microglobulin)
- IGF1R (insulin like growth factor 1 receptor)
- NRG1 (neuregulin 1)
- AGO2 (argonaute RISC catalytic component 2)
- ANXA2 (annexin A2)
- IGF2 (insulin like growth factor 2)
- VCL (vinculin)

Gene list: Ornidazole_NCI-H2122
Ornidazole perturbation in NCI-H2122 cell line (Tahoe Therapeutics)
